Organism: Homo sapiens
Source: Enrichr library LINCS L1000 Chem Pert
Set type: genes differentially expressed after treatment with a drug or compound
Resource: https://clue.io/

Up-regulated or higher (48):
- AHCYL2 (adenosylhomocysteinase like 2)
- AKIRIN2-AS1
- ANKRA2 (ankyrin repeat family A member 2)
- APOE (apolipoprotein E)
- ATP2A3 (ATPase sarcoplasmic/endoplasmic reticulum Ca2+ transporting 3)
- ATP2B1 (ATPase plasma membrane Ca2+ transporting 1)
- BTNL3 (butyrophilin like 3)
- CA5BP1 (carbonic anhydrase 5B pseudogene 1)
- CACNA1D (calcium voltage-gated channel subunit alpha1 D)
- CACNG4 (calcium voltage-gated channel auxiliary subunit gamma 4)
- CACNG5 (calcium voltage-gated channel auxiliary subunit gamma 5)
- CASP1 (caspase 1)
- CAV1 (caveolin 1)
- CCDC22 (CCC complex scaffolding subunit CCDC22)
- CCND3 (cyclin D3)
- CDKN2A (cyclin dependent kinase inhibitor 2A)
- CHD8 (chromodomain helicase DNA binding protein 8)
- CNDP2 (carnosine dipeptidase 2)
- COL19A1 (collagen type XIX alpha 1 chain)
- COX7C (cytochrome c oxidase subunit 7C)
- CUL4B (cullin 4B)
- DKK3 (dickkopf Wnt signaling pathway inhibitor 3)
- DTNA (dystrobrevin alpha)
- EBF2 (EBF transcription factor 2)
- EDEM3 (ER degradation enhancing alpha-mannosidase like protein 3)
- EGFR (epidermal growth factor receptor)
- ELAVL1 (ELAV like RNA binding protein 1)
- FNBP1 (formin binding protein 1)
- HAVCR1 (hepatitis A virus cellular receptor 1)
- HOXB8 (homeobox B8)
- ITCH (itchy E3 ubiquitin protein ligase)
- KLK8 (kallikrein related peptidase 8)
- LSM14A (LSM14A mRNA processing body assembly factor)
- NALF2 (NALCN channel auxiliary factor 2)
- NRF1 (nuclear respiratory factor 1)
- PKIG (cAMP-dependent protein kinase inhibitor gamma)
- PRDM2 (PR/SET domain 2)
- PTPA (protein phosphatase 2 phosphatase activator)
- RFNG (RFNG O-fucosylpeptide 3-beta-N-acetylglucosaminyltransferase)
- SKIC2 (SKI2 subunit of superkiller complex)
- TAF4B (TATA-box binding protein associated factor 4b)
- TBC1D1 (TBC1 domain family member 1)
- TBC1D9 (TBC1 domain family member 9)
- TCF12 (transcription factor 12)
- UBE2J1 (ubiquitin conjugating enzyme E2 J1)
- XBP1 (X-box binding protein 1)
- ZNF821 (zinc finger protein 821)
- ZNF83 (zinc finger protein 83)

Down-regulated or lower (45):
- ABHD2 (abhydrolase domain containing 2, acylglycerol lipase)
- ACSBG1 (acyl-CoA synthetase bubblegum family member 1)
- ADK (adenosine kinase)
- AKR1C1 (aldo-keto reductase family 1 member C1)
- ALDH4A1 (aldehyde dehydrogenase 4 family member A1)
- ASGR2 (asialoglycoprotein receptor 2)
- BACH1 (BTB domain and CNC homolog 1)
- BOLA1 (bolA family member 1)
- BRCA2 (BRCA2 DNA repair associated)
- BTN3A1 (butyrophilin subfamily 3 member A1)
- CAMSAP2 (calmodulin regulated spectrin associated protein family member 2)
- CASP3 (caspase 3)
- CASP6 (caspase 6)
- CCDC170 (coiled-coil domain containing 170)
- CCNH (cyclin H)
- CDK6 (cyclin dependent kinase 6)
- CHIC2 (cysteine rich hydrophobic domain 2)
- COG7 (component of oligomeric golgi complex 7)
- CTSE (cathepsin E)
- CTTN (cortactin)
- DBH (dopamine beta-hydroxylase)
- DDX27 (DEAD-box helicase 27)
- DPT (dermatopontin)
- EEA1 (early endosome antigen 1)
- GAP43 (growth associated protein 43)
- GJB5 (gap junction protein beta 5)
- HAO1 (hydroxyacid oxidase 1)
- HPRT1 (hypoxanthine phosphoribosyltransferase 1)
- IFNA21 (interferon alpha 21)
- IKBKE (inhibitor of nuclear factor kappa B kinase subunit epsilon)
- MTFR1 (mitochondrial fission regulator 1)
- MYO10 (myosin X)
- NAV2 (neuron navigator 2)
- OXCT1 (3-oxoacid CoA-transferase 1)
- PCM1 (pericentriolar material 1)
- PKLR (pyruvate kinase L/R)
- RACK1 (receptor for activated C kinase 1)
- SLC3A2 (solute carrier family 3 member 2)
- SMYD3 (SET and MYND domain containing 3)
- ST7 (suppression of tumorigenicity 7)
- TGFBR2 (transforming growth factor beta receptor 2)
- TIAM1 (TIAM Rac1 associated GEF 1)
- TRIB1 (tribbles pseudokinase 1)
- VIPAS39 (VPS33B interacting protein, apical-basolateral polarity regulator, spe-39 homolog)
- ZMIZ1 (zinc finger MIZ-type containing 1)

Set: CPC014 VCAP 6H-hy-11005-10.0
